Flutrimazole
Homo sapiens, Enrichr library LINCS L1000 Chem Pert Consensus Sigs

Set type: genes differentially expressed after treatment with a drug or compound
Resource: https://maayanlab.cloud/sigcom-lincs/#/Download

Up-regulated or higher (248):
AADAC, ACAT2, ACSL4, ACTA1, ADAM28, ADGRG2, ADH1B, ADIPOQ, ADO, AKR1C1, ALCAM, AMPD1, ANXA5, AOC3, APBB2, APOD, APOLD1, AREG, ARMCX2, ARNT2, ASPM, ASPN, ASRGL1, ATG3, ATP1B3,
AVPI1, BHLHE41, BICC1, BIRC3, BRCA1, BRCC3, BTG3, CA2, CAB39, CADPS2, CALML5, CARMIL1, CCND1, CD200, CD36, CD40, CD93, CDC45, CDCA4, CEP170, CEP55, CES1, CFD, CFH, CHAC1,
CHEK1, CHST15, CKM, COL10A1, COL14A1, COL1A2, COL5A2, COL8A2, CREB1, CSRP3, CUTC, CX3CL1, CXCL14, CXCL2, CXCL3, CXCL5, CYBA, CYP1B1, DDX21, DNA2, DPT, DTL, DTX4, DUSP6, E2F3,
EEF1A2, EEF1D, EGFL6, EGR2, EIF1AY, EMC2, EMCN, EREG, ERLIN1, EXO1, FA2H, FABP4, FBXL12, FBXW7, FGFR2, FHOD3, FZD10, G0S2, GABRP, GNAI1, GPC3, GPRC5B, GPX2, GPX7, GRB14,
GSPT2, HAL, HELLS, HEY1, HMGA1, HNRNPA2B1, HNRNPA3, HNRNPAB, HPGD, HSD11B1, IDE, IFIT3, IGF2BP3, IKZF1, INAVA, INSR, IPO13, ISYNA1, ITIH5, KCNJ2, KDM5D, KIF14, KIF18A, KLF6, KLHL41,
KNTC1, KRT19, KRT2, LAMP5, LPL, LY6E, MCM10, MCM4, MCTP1, MECOM, MEF2C, MELK, MFAP3L, MGLL, MKI67, MMD, MMP7, MSH2, MX1, MXRA5, MYBPC1, MYH10, MYH2, MYL1, MYL2,
MYRF, NAA50, NDN, NEIL3, NEK3, NFATC1, NFE2L3, NMI, NOLC1, NR4A2, NRBF2, NTRK2, NUCLEOLIN, NUSAP1, OAS3, OGN, OMD, OPN3, PAK1, PAPSS1, PAPSS2, PBX1, PBX3, PCM1, PCNA,
PDCD4, PDE4B, PDE4DIP, PDGFD, PDGFRL, PDLIM5, PIK3C2B, PIP, PKIA, PLAAT3, PLEKHA5, POLD3, POSTN, PPARG, PRKCH, PRRC2C, PSAT1, PTBP3, PTGER3, PTGIS, PTH2R, PUF60, PYGM, RAB21, RAB40B,
RAD51, RAD51AP1, RASGRP3, RBM34, RPS4Y1, RREB1, RRM2, RTN4, SCGB1D2, SCGB2A1, SCGB2A2, SCUBE2, SDC1, SEL1L, SELE, SEPHS1, SHLD2, SIRT3, SLC16A5, SLC25A28, SLC2A10, SLC38A2, SPAST, SPINK1, SPP1,
STK10, TBC1D12, TFCP2, THBS2, TLK1, TM4SF4, TM9SF3, TP63, TPM2, TPM3, TRIM8, TSPAN8, TSPYL5, TTN, TYRP1, UBE2E3, UGDH, USP7, VCAN, VEGFD, ZFP36L2, ZFPM2, ZNF331

Down-regulated or lower (242):
PITX1, TGM1, GADD45A, VSIG4, EPHX1, PNMA2, GATA2, GADD45G, BAALC, TPCN1, SELENOP, ZNF83, S100A12, CNN1, EMX2, S100A9, HSPB1, SLC2A5, JUP, TNFRSF12A, ANTXR1, CXCL13, PXDC1, TM4SF1, AGT,
IFRD2, TNFRSF11B, MAGEA6, ELOVL5, PGGHG, RRAS, RNF167, CD3D, MEX3D, TADA3, STK26, COBL, CDC42, PRUNE2, AQP3, CD163, TMEM14B, RGS16, C1S, NPC2, BBOX1, CNN3, IKBKE, C1QB, CALR,
UBL3, PRF1, SERPINA5, SSBP2, MKNK1, P2RY13, POLR1D, PRDX2, KRT18, CYBB, BSG, IGFBP2, TSPOAP1, DNAJC12, SELENBP1, TPM4, FCGBP, HAMP, GYPC, MYLIP, RGS1, MSRB1, PAX6, SMAD7, MEIS1,
PTP4A1, CCN1, ATP6V1D, GPX3, SC5D, ZNF91, PLAT, APOE, PAM, FERMT2, PRG2, AUTS2, RHOB, NOS3, IQGAP2, CST7, AK1, ATP9A, PERP, CRISP3, TSPAN4, COL7A1, DRC9, CD69, CD59,
LYRM4, CAMP, CHI3L1, PHLDA2, BEX1, SLPI, HOPX, NUPR1, GPR18, CA8, SLC46A3, TDO2, LCN2, PCP4, CITED2, PKIG, PALLD, CTTN, MMP1, TGFBI, LEF1, EGF, RHOBTB3, TMEM158, JUNB,
CDH3, GNG10, IGLL1, CEACAM8, S100A8, ZDHHC11, P3H2, KRT16, FBN2, PKM, MMP9, GZMK, TPST1, SULT1A1, MAGEA3, CRYAB, PTMS, GNA11, ADAMDEC1, TMEM106C, NT5DC2, SLC39A8, CLU, LTF, ALOX5,
REXO2, FURIN, NHERF1, CHI3L2, CORO1A, PRAME, MAGEA12, MYO7A, SLCO2B1, HDDC2, MAOA, RGN, PMP22, ATP6V0E2, CHIC2, SMPDL3A, CD14, FLOT1, IFITM2, SMURF2, GPER1, RASGRP1, WLS, C1R, CD79B,
XYLT1, IFITM3, CAPNS1, GPR65, PEG3, HSPB8, GZMA, REEP5, MS4A6A, SLC1A1, MTCH1, TPD52L1, MAFB, FPR1, PDGFRA, CLDN4, LGALS2, HPGDS, ALDH3A2, CEBPD, NISCH, CTSB, PDLIM4, MAGEA10, SLC44A4,
PGLYRP1, CPVL, DLST, PRSS21, PIN1, NDRG1, RGL1, RHCG, MRPL40, DEFA4, TRH, DLK1, GALNT3, HMGCS1, PTGDS, MXRA7, BANK1, HMOX1, CLEC2B, E2F2, GSTA4, FAM8A1, RAMP1, ALOX5AP, SPEG,
ID4, GRIA2, KAZN, ME1, CST3, BPI, CKB, PLCB3, CEP70, MAP7, C2, TMOD1, C1QA, ESR1, FTH1, UQCRQ, PPFIA4
